CPC014 VCAP 24H-BRD-K39944607-10.0
Homo sapiens, Enrichr library LINCS L1000 Chem Pert

Set type: genes differentially expressed after treatment with a drug or compound
Resource: https://clue.io/

Up-regulated or higher (93):
- MTMR1 (myotubularin related protein 1)
- ZZZ3 (zinc finger ZZ-type containing 3)
- ZP2 (zona pellucida glycoprotein 2)
- ZNF10 (zinc finger protein 10)
- PPID (peptidylprolyl isomerase D)
- TNFRSF11B (TNF receptor superfamily member 11b)
- ASAP2 (ArfGAP with SH3 domain, ankyrin repeat and PH domain 2)
- ZNHIT6 (zinc finger HIT-type containing 6)
- IL15 (interleukin 15)
- VWA7 (von Willebrand factor A domain containing 7)
- ALG12 (ALG12 alpha-1,6-mannosyltransferase)
- RB1 (RB transcriptional corepressor 1)
- QKI (QKI, KH domain containing RNA binding)
- WSB2 (WD repeat and SOCS box containing 2)
- ADCK2 (aarF domain containing kinase 2)
- KCNN4 (potassium calcium-activated channel subfamily N member 4)
- NPY (neuropeptide Y)
- GBE1 (1,4-alpha-glucan branching enzyme 1)
- CRTAP (cartilage associated protein)
- ACTL7A (actin like 7A)
- ZSCAN12 (zinc finger and SCAN domain containing 12)
- ZNF93 (zinc finger protein 93)
- IQCH (IQ motif containing H)
- ATP5MJ (ATP synthase membrane subunit j)
- IL22RA1 (interleukin 22 receptor subunit alpha 1)
- ZNF84 (zinc finger protein 84)
- TM4SF1 (transmembrane 4 L six family member 1)
- GYG2 (glycogenin 2)
- COPZ1 (coat protein complex I subunit zeta 1)
- HBB (hemoglobin subunit beta)
- PIGF (phosphatidylinositol glycan anchor biosynthesis class F)
- ATXN2L (ataxin 2 like)
- OGFRL1 (opioid growth factor receptor like 1)
- CCDC22 (CCC complex scaffolding subunit CCDC22)
- CLOCK (clock circadian regulator)
- EIF5A (eukaryotic translation initiation factor 5A)
- CEP72 (centrosomal protein 72)
- ZFAND5 (zinc finger AN1-type containing 5)
- NPR2 (natriuretic peptide receptor 2)
- DAZAP2 (DAZ associated protein 2)
- ZNHIT2 (zinc finger HIT-type containing 2)
- ZPBP (zona pellucida binding protein)
- LY75 (lymphocyte antigen 75)
- ARHGAP33 (Rho GTPase activating protein 33)
- POLR1HASP (POLR1H antisense, pseudogene)
- TM9SF1 (transmembrane 9 superfamily member 1)
- SPTAN1 (spectrin alpha, non-erythrocytic 1)
- NEU2 (neuraminidase 2)
- GNAT1 (G protein subunit alpha transducin 1)
- DPYSL4 (dihydropyrimidinase like 4)
- CDKN2D (cyclin dependent kinase inhibitor 2D)
- NRIP3 (nuclear receptor interacting protein 3)
- SKIC2 (SKI2 subunit of superkiller complex)
- AKT1 (AKT serine/threonine kinase 1)
- HTR5A (5-hydroxytryptamine receptor 5A)
- NRP1 (neuropilin 1)
- ZNRF4 (zinc and ring finger 4)
- ZC3H7B (zinc finger CCCH-type containing 7B)
- ZNF839 (zinc finger protein 839)
- NPEPL1 (aminopeptidase like 1)
- NPTX1 (neuronal pentraxin 1)
- CAP1 (cyclase associated actin cytoskeleton regulatory protein 1)
- HCN2 (hyperpolarization activated cyclic nucleotide gated potassium and sodium channel 2)
- ATP2B1 (ATPase plasma membrane Ca2+ transporting 1)
- ZNF79 (zinc finger protein 79)
- ZNHIT1 (zinc finger HIT-type containing 1)
- ZNF783 (zinc finger protein 783)
- ATP2B3 (ATPase plasma membrane Ca2+ transporting 3)
- WFDC8 (WAP four-disulfide core domain 8)
- BBIP1 (BBSome interacting protein 1)
- FAM153A (family with sequence similarity 153 member A)
- MNAT1 (MNAT1 component of CDK activating kinase)
- RNMT (RNA guanine-7 methyltransferase)
- ITGB5 (integrin subunit beta 5)
- ADAM11 (ADAM metallopeptidase domain 11)
- OLFML2B (olfactomedin like 2B)
- ADAMTS8 (ADAM metallopeptidase with thrombospondin type 1 motif 8)
- PPIL2 (peptidylprolyl isomerase like 2)
- EPB41L1 (erythrocyte membrane protein band 4.1 like 1)
- AGER (advanced glycosylation end-product specific receptor)
- NRTN (neurturin)
- PPP1R14B (protein phosphatase 1 regulatory inhibitor subunit 14B)
- ZRSR2 (zinc finger CCCH-type, RNA binding motif and serine/arginine rich 2)
- ETF1 (eukaryotic translation termination factor 1)
- PDE4DIP (phosphodiesterase 4D interacting protein)
- WNT7A (Wnt family member 7A)
- C2CD3 (C2 domain containing 3 centriole elongation regulator)
- BET1 (Bet1 golgi vesicular membrane trafficking protein)
- ZYX (zyxin)
- ZZEF1 (zinc finger ZZ-type and EF-hand domain containing 1)
- IL27RA (interleukin 27 receptor subunit alpha)
- DUSP22 (dual specificity phosphatase 22)
- BLCAP (BLCAP apoptosis inducing factor)

Down-regulated or lower (84):
- ACSL3 (acyl-CoA synthetase long chain family member 3)
- AGK (acylglycerol kinase)
- AGRN (agrin)
- ALDH1B1 (aldehyde dehydrogenase 1 family member B1)
- ANKRD12 (ankyrin repeat domain 12)
- ANKRD36BP2 (ankyrin repeat domain 36B pseudogene 2)
- APOE (apolipoprotein E)
- ARG2 (arginase 2)
- ARNT2 (aryl hydrocarbon receptor nuclear translocator 2)
- ASF1A (anti-silencing function 1A histone chaperone)
- ATP2C1 (ATPase secretory pathway Ca2+ transporting 1)
- ATP6V0A1 (ATPase H+ transporting V0 subunit a1)
- ATRN (attractin)
- BABAM2 (BRISC and BRCA1 A complex member 2)
- BAZ2A (bromodomain adjacent to zinc finger domain 2A)
- BCAT1 (branched chain amino acid transaminase 1)
- BMP7 (bone morphogenetic protein 7)
- BUB1 (BUB1 mitotic checkpoint serine/threonine kinase)
- C19orf53 (chromosome 19 open reading frame 53)
- C2CD2 (C2 calcium dependent domain containing 2)
- CAMK2B (calcium/calmodulin dependent protein kinase II beta)
- CAMKK2 (calcium/calmodulin dependent protein kinase kinase 2)
- CBLB (Cbl proto-oncogene B)
- CD14 (CD14 molecule)
- CD81 (CD81 molecule)
- CD84 (CD84 molecule)
- CDADC1 (cytidine and dCMP deaminase domain containing 1)
- CDC14B (cell division cycle 14B)
- CDC25A (cell division cycle 25A)
- CDC42 (cell division cycle 42)
- CDC42BPA (CDC42 binding protein kinase alpha)
- CDK1 (cyclin dependent kinase 1)
- CDKN1A (cyclin dependent kinase inhibitor 1A)
- CETN3 (centrin 3)
- CHIC2 (cysteine rich hydrophobic domain 2)
- CHRNE (cholinergic receptor nicotinic epsilon subunit)
- CINP (cyclin dependent kinase 2 interacting protein)
- CNGB1 (cyclic nucleotide gated channel subunit beta 1)
- CNOT4 (CCR4-NOT transcription complex subunit 4)
- COPB2 (coat protein complex I subunit beta 2)
- CYB5B (cytochrome b5 type B)
- CYP2D6 (cytochrome P450 family 2 subfamily D member 6 (gene/pseudogene))
- DDX3X (DEAD-box helicase 3 X-linked)
- DEPP1 (DEPP autophagy regulator 1)
- DFFA (DNA fragmentation factor subunit alpha)
- DIAPH1 (diaphanous related formin 1)
- DICER1 (dicer 1, ribonuclease III)
- DLK2 (delta like non-canonical Notch ligand 2)
- ELAVL1 (ELAV like RNA binding protein 1)
- EML3 (EMAP like 3)
- FETUB (fetuin B)
- FRMD4B (FERM domain containing 4B)
- FZD1 (frizzled class receptor 1)
- GABRG2 (gamma-aminobutyric acid type A receptor subunit gamma2)
- GAP43 (growth associated protein 43)
- GATA3 (GATA binding protein 3)
- GPER1 (G protein-coupled estrogen receptor 1)
- GPRC5B (G protein-coupled receptor class C group 5 member B)
- HAND2 (heart and neural crest derivatives expressed 2)
- HMBS (hydroxymethylbilane synthase)
- HNRNPL (heterogeneous nuclear ribonucleoprotein L)
- HOXA5 (homeobox A5)
- KDSR (3-ketodihydrosphingosine reductase)
- KRT31 (keratin 31)
- MAPKAPK2 (MAPK activated protein kinase 2)
- MBNL2 (muscleblind like splicing regulator 2)
- MSH6 (mutS homolog 6)
- NFKB2 (nuclear factor kappa B subunit 2)
- NRIP1 (nuclear receptor interacting protein 1)
- NT5DC2 (5'-nucleotidase domain containing 2)
- OSM (oncostatin M)
- OXCT1 (3-oxoacid CoA-transferase 1)
- PAK4 (p21 (RAC1) activated kinase 4)
- PIK3R3 (phosphoinositide-3-kinase regulatory subunit 3)
- QTMAN (queuosine-tRNA mannosyltransferase)
- SEC61A2 (SEC61 translocon subunit alpha 2)
- SHB (SH2 domain containing adaptor protein B)
- SNTB2 (syntrophin beta 2)
- SORBS3 (sorbin and SH3 domain containing 3)
- TIMM17B (translocase of inner mitochondrial membrane 17B)
- TMEM259 (transmembrane protein 259)
- TOR1A (torsin family 1 member A)
- ZMYM2 (zinc finger MYM-type containing 2)
- ZNF862 (zinc finger protein 862)
